Gene set: CRCGN009_HEPG2_24H:A22
Species: Homo sapiens
Database: Harmonizome dataset Carcinogenome Chemical Perturbation Carcinogenicity Signatures
Description: methyl parathion 5.0 um perturbation at 24 h in HEPG2 (Carcinogenome)
Set type: small molecule perturbation
Association: gene-small molecule perturbation associations by differential expression of gene following small molecule perturbation
Measurement: gene expression by L1000 assay

Increased expression (26):
CCL2, SNAP25, MLLT11, INPP4B, DCUN1D4, EPN2, SOCS2, GPER1, PEX11A, SMARCD2, STIMATE, LPAR2, CEP57, MAP7, CYCS, NUDT9, NFATC4, PFKL, EGF, FOXJ3, HLA-DMA, GPATCH8, SNX7, FAM168B, SGCB,
WSCD1

Decreased expression (13):
IARS2, HERPUD1, ST6GALNAC2, SLC7A5, PECR, CCNB2, TARBP1, TWF2, MAPK13, FIS1, LSM5, DSG3, ASAH1
